Silenced gene: FBLL1
Species: Homo sapiens
Database: CM4AI KOLF21J CRISPRi Gene Perturbation Atlas, Harmonizome

Up-regulated genes (224):
AADACL4, ABCG5, ACADL, ADAT3, ADTRP, AMN, ANGPTL3, ANKRD62, APOF, ARHGEF10L, ARL17B, ARMS2, ASB12, ASDURF, B4GALNT1, B4GALT6, BCL2L15, BRICD5, BSND, BSX, BTNL2, C4orf17, C5orf52, C5orf63, CABP4,
CALR3, CAPN9, CATIP, CBX5, CCDC87, CCL3L3, CD300A, CD96, CDKN2A, CEACAM21, CFAP74, CHRM1, CHRNA5, CHUK, CLEC1A, CMPK2, CNGB1, CNR2, COL17A1, COL20A1, COL6A5, CORO6, COXFA4L2, CREB3, CRYGC,
CXCL13, CXCL2, CYP2C19, DAO, DBNDD1, DENND6A, DGAT2L6, DHX37, DLX3, DMRT1, DNAJB7, DNAJC28, DOK7, EBF2, ECM1, EHF, ELOVL3, EOMES, EPPIN, ERFE, EXOC3L4, F8A3, FAIM2, FAM90A1, FAM9B,
FETUB, FGB, FMNL2, GABRB2, GAGE10, GDF9, GJA3, GJB5, GMPS, GNG14, GPR37L1, GSTK1, H4C14, HIC2, HMOX2, HS3ST6, HSPA14, HSPBP1, ICAM4, IGIP, IL17RD, IL22RA1, IL2RA, IL2RB, IL4,
IL40, IRAG2, ITGB1, ITIH3, ITIH6, KCNA2, KIAA0586, KISS1, KL, KLK5, LAMB3, LCN15, LMAN1L, LOC124909439, LTA, MAGEA2, MAGEB17, MARCHF1, MCHR2, MILR1, MIP, MRLN, MROH5, MTF2, MUC7,
MYBPHL, MYH13, MYO1A, NAPSA, NCKAP1L, NDP, NECTIN4, NENF, NLRP3, NOL4L, NPAS4, NPIPB8, NUFIP2, NUTM2F, NXNL1, OLAH, OR10A2, OR1I1, OR3A3, OR6J1, OTOS, P2RX2, PCDHB13, PCDHGA3, PDK3,
PIMREG, PITX3, PLD5, PLEKHG5, PPP1R3A, PRB3, PRDM1, PRND, PSCA, PSD2, PSPC1, PVRIG, RAB40AL, RAB44, RAD21L1, RAX2, RBBP8NL, RDH13, REST, RHOXF2, S100Z, SARS1, SCN2B, SERPINC1, SERPINE3,
SFXN4, SHC2, SHE, SIDT1, SLC20A1, SLC22A25, SLC38A3, SLFN11, SLITRK6, SMIM41, SMLR1, SPATA9, SPDEF, SPINK13, STMND1, SYCP3, TBC1D10C, TBX15, TEAD2, TENT5D, TEX36, TINAG, TLR4, TLR6, TMC3,
TMDD1, TMEM86A, TMEM88, TMOD4, TMPRSS7, TNFRSF6B, TRAF3IP3, TRAPPC11, TRIM15, TRIM29, TRPV5, TSKS, TTC31, UBE2U, UROC1, VAV1, VSX2, VWA7, VXN, WNT16, YIPF7, ZAN, ZBTB47, ZNF835
